Organism: Homo sapiens
Source: Enrichr library LINCS L1000 Chem Pert
Set type: genes differentially expressed after treatment with a drug or compound
Resource: https://clue.io/

Up-regulated or higher (43):
- ADD3 (adducin 3)
- BAG3 (BAG cochaperone 3)
- BEX3 (brain expressed X-linked 3)
- CAST (calpastatin)
- CD8A (CD8 subunit alpha)
- COL1A2 (collagen type I alpha 2 chain)
- COL2A1 (collagen type II alpha 1 chain)
- CORO1A (coronin 1A)
- DDX3Y (DEAD-box helicase 3 Y-linked)
- DENND2D (DENN domain containing 2D)
- DKK1 (dickkopf Wnt signaling pathway inhibitor 1)
- DNAJA1 (DnaJ heat shock protein family (Hsp40) member A1)
- DNAJB1 (DnaJ heat shock protein family (Hsp40) member B1)
- GUSBP11 (GUSB pseudogene 11)
- GZMA (granzyme A)
- GZMK (granzyme K)
- HMOX1 (heme oxygenase 1)
- HSP90AB1 (heat shock protein 90 alpha family class B member 1)
- HSPA1A (heat shock protein family A (Hsp70) member 1A)
- HSPA6 (heat shock protein family A (Hsp70) member 6)
- HSPA8 (heat shock protein family A (Hsp70) member 8)
- HSPD1 (heat shock protein family D (Hsp60) member 1)
- HSPH1 (heat shock protein family H (Hsp110) member 1)
- IFITM1 (interferon induced transmembrane protein 1)
- IGKC (immunoglobulin kappa constant)
- IGL (immunoglobulin lambda locus)
- JCHAIN (joining chain of multimeric IgA and IgM)
- KRT15 (keratin 15)
- MATN2 (matrilin 2)
- MXRA7 (matrix remodeling associated 7)
- NELL2 (neural EGFL like 2)
- PAN2 (poly(A) specific ribonuclease subunit PAN2)
- PLS3 (plastin 3)
- PVRIG (PVR related immunoglobulin domain containing)
- RASGRP1 (RAS guanyl releasing protein 1)
- RGS2 (regulator of G protein signaling 2)
- SLC5A3 (solute carrier family 5 member 3)
- TACSTD2 (tumor associated calcium signal transducer 2)
- TOX (thymocyte selection associated high mobility group box)
- TPBG (trophoblast glycoprotein)
- TRBC1 (T cell receptor beta constant 1)
- TSPAN8 (tetraspanin 8)
- TSPYL5 (TSPY like 5)

Down-regulated or lower (24):
ADRB2, AREG, CALML5, CD36, COL11A1, CYP1B1, DEPTOR, FABP4, FAS, HHEX, IER3, JAG1, KYNU, PRR15L, S100P, SFRP4, SNAP25, SNX10, STAT3, SYBU, TBC1D9, TFF3, TMEM158, TOX3

Gene set: LJP006 HS578T 3H-geldanamycin-0.12
